Gene set: Genes Down-Regulated In Myotonic Dystrophy 2 Markers In Human Biceps Brachii GSE37084
Species: Mus musculus
Database: Enrichr library HDSigDB Mouse 2021
Study: GSE37084
Set type: gene signatures collected for Huntington's disease research
Resource: https://www.hdinhd.org/

Genes (358):
Ablim2, Acacb, Acox2, Acvr1, Acvr1c, Adamtsl1, Adrm1, Ago2, Ahcyl1, Aifm2, Ak9, Akap7, Aldoa, Alkbh3, Amfr, Ankrd23, Ankrd39, Ankrd52, Ar, Arfgap2, Arhgap21, Arhgef10l, Armc8, Arpp19, Asb15,
Asb2, Asxl1, Atf4, Atp2a1, Atp2b2, Atp6v1b2, Atp9b, Avil, B4galt1, Bcar1, Bcas3, Bhmt2, Bnc2, Btbd16, Cacna1s, Calcoco1, Calcoco2, Camk2a, Carm1, Cars2, Castor2, Cbx7, Cc2d1a, Ccdc198, Ccdc69,
Ccpg1, Cct7, Cd38, Cdnf, Cep85, Chmp2b, Chmp3, Chuk, Cimip2b, Clcn1, Clcn2, Cldnd1, Cnbp, Cnksr1, Cnot7, Cntln, Coa8, Col2a1, Copz2, Crtap, Crtc2, Cstf2t, Ctdsp1, Ctps2, Cyb561a3,
Cyp27a1, Dab2ip, Dagla, Dapk2, Dcun1d4, Deptor, Dlgap4, Dmgdh, Dmrt2, Dnajb12, Dnajb6, Dnase1l1, Dnm2, Dnm3, Dock5, Dusp13, Dusp3, Dvl1, Dvl3, Dync1li1, Ebf3, Ecpas, Eef2k, Efemp2, Egf,
Egln2, Eif2d, Eif2s2, Eif4e3, Emx2os, Eno3, Eps15l1, Erbb4, Exoc7, Faah, Fam114a1, Fam43a, Fam53c, Fam89b, Fastk, Fbxw10, Fbxw4, Fbxw5, Fhl3, Fhod1, Ganc, Gdnf, Ggt7, Glb1, Glrx,
Gpd2, Gpr157, Grip2, Gse1, Gucd1, Gypc, Hdac11, Hdlbp, Hint1, Hira, Hoxb2, Hs6st2, Ide, Idh3a, Ifnlr1, Ikzf4, Impdh2, Ino80, Inppl1, Ints8, Ipo7, Iqce, Iqcm, Irf2bpl, Irx3,
Itga7, Jup, Kansl3, Kat6b, Kbtbd12, Kcmf1, Kcnj11, Kcnj12, Kdm6b, Keap1, Kif21a, Klhl24, Klhl29, Klhl30, Krt33a, Ldb1, Ldlrad4, Lgr4, Limch1, Lmo2, Lmod1, Lnpk, Lrrc20, Lrrc41, Maf1,
Man2a2, Mapk12, Mapt, Mbnl1, Mbp, Mcts1, Me1, Med25, Mettl22, Mff, Mib2, Mipol1, Mir100hg, Mlec, Mlf1, Mllt1, Mllt10, Mlxip, Mprip, Msrb3, Mthfs, Mylk2, Myorg, Mypn, Ndufa10,
Ndufv3, Neat1, Nfatc2, Nfatc3, Nin, Nmrk1, Nono, Nr1h2, Nrep, Nudt19, Numa1, Nupr1, Nusap1, Obscn, Osbpl7, P2rx6, Pabpc4, Parm1, Patj, Pdlim2, Pdlim7, Pgk1, Phf10, Phf2, Pilrb2,
Plbd2, Plcd4, Plin4, Plppr2, Plppr3, Pmepa1, Pnpla7, Podnl1, Pole, Pomgnt2, Prkag3, Prkn, Prrc2b, Prxl2c, Pstpip2, Ptprr, Rab1a, Rad23a, Rapgef1, Rapsn, Rara, Rbm33, Rbm4, Rbm4b, Relt,
Rfng, Rhod, Rhot1, Ric1, Rnf41, Rnls, Robo1, Rorc, Rpa1, Rps15a, Rtn2, Rwdd2b, Rxra, Ryr1, Scmh1, Scn1b, Sdhd, Selenow, Sema4d, Setd1b, Sgf29, Simc1, Six2, Skil, Slc16a5,
Slc25a12, Slc26a6, Slc29a2, Slc2a8, Slc37a4, Slc38a3, Slc68a1, Slc6a8, Slc8b1, Slfn5, Smad7, Smdt1, Smtnl2, Smyd2, Snx9, Spats2l, Speg, Sptbn1, Sqstm1, Srf, St3gal2, St3gal5, Stat6, Stau2, Steap3,
Stimate, Stk25, Stk40, Stxbp5, Sun1, Syngr1, Synpo, Tab2, Tacc2, Tada2b, Tbc1d1, Tbc1d9b, Tcf19, Tfcp2l1, Thnsl2, Tm2d3, Tm6sf1, Tmem109, Tmem11, Tmem143, Tmem150a, Tmem184a, Tmem233, Tmem25, Tmem266,
Tmod1, Tmprss5, Tnk2, Tnni1, Tnrc6c, Tns1, Tom1l2, Tomm5, Tpm2, Tpst2, Trappc9, Ttc3, Ttll7, Tut4, Txnl1, Ube2d3, Ubqln4, Ubr3, Ubxn6, Uevld, Unc13b, Unc13c, Vapa, Vcl, Vegfa,
Vegfd, Vps13d, Vrk2, Whamm, Xtbd1, Yipf7, Zfyve9, Znrd2
